# BRD-K79159743

Organism: Homo sapiens
Source: Harmonizome dataset LINCS L1000 CMAP Chemical Perturbation Consensus Signatures
Set type: small molecule perturbation
Association: gene-small molecule associations by differential expression of gene following small molecule perturbation
Measurement: gene expression by L1000 assay

Increased expression (337):
CIRBP, CSK, SLC2A8, GNAI2, MBD3, ATAD3A, RANBP3, SNAPC2, RECQL4, NAP1L4, CELP, FASTKD4, TEDC2, NCAPH, TRAPPC9, PRDM12, DIO3, POLD2, RNF126, B4GALT2, ITPK1, NUDT1, CCDC85B, RRP9, NCAPH2,
CCDC134, C1orf35, PCDHGA9, TBC1D22A, ZNF205, MALL, GFUS, ACP2, PSKH1, BCORL1, LIG1, TM4SF20, NKIRAS2, STK11, CHMP1A, OXCT2, PRSS22, PDXK, EXOSC9, TOMM40, RPS6KB2, CLDN15, VPS4A, FGF21, RRP1,
NOC4L, ESPL1, WDR62, DKKL1, CXCR3, SIL1, HGH1, ARF5, CIB2, USP5, POMC, PLEKHJ1, MYBL2, CEACAM3, RECQL5, ACTL7A, GJA8, DOC2B, APOA4, ASH2L, PNPLA2, IGFLR1, SSNA1, RRP7A, GPAA1,
MED9, BLTP2, MUC6, EPN1, FKBP6, FURIN, VRTN, TWF2, ETFB, TUT1, GBX1, ABCF3, DNASE1, GRIK5, MOSPD3, PTPA, GIT1, ASIC4, EML3, VWA7, PAK4, RPS9, TNFRSF1A, MYDGF, PKP3,
CIDEC, TPSD1, FRS3, KCTD17, INTS1, OSGIN1, PVR, PEX10, PGPEP1, ARFRP1, TSSC4, ACTL7B, CCDC9, CIC, CCT8L2, ASIP, MGAT1, GFER, ALOX15, MPP3, SLC7A10, PSMD13, GUCA1B, RANGAP1, MYO19,
SHARPIN, MAP3K10, PADI1, TOR3A, BAK1, SGTA, TNS4, MLXIPL, PPP6R2, OR1F2P, CACFD1, HIRIP3, CFD, KIR2DL1, CHRNB2, PDIA2, PTGES2, CPA2, OAZ2, PBX2P1, RAB11B, UBN1, BCL2L11, TUBGCP2, POLD1,
SLC16A3, OGFR, ARPC5L, KLHDC4, LRP3, SLC5A2, PITX3, TBL3, MZT2A, C6orf47, COASY, MTCH2, EIF2B4, SLC5A6, SCMH1, RASSF7, PYCR3, TUBA3D, SLC35C1, PPP2R5D, ALS2CL, TSPAN4, TPSAB1, CBX6, CLSTN1,
VAV1, FAM168B, CELA3B, PNLIPRP1, ABCB8, FAM153A, NFKBIL1, TAOK2, FAM53B, EGFL7, ZMIZ2, CACNA1G, CLN6, LMF2, PLCB2, ADAMTS13, DAPK3, XYLB, GAS2L1, ZNF771, GNB3, SLC25A10, RBPJL, DOHH, ZNF696,
ILRUN, SNF8, U2AF1, TNFRSF13B, CD1A, YIPF2, CD1B, BRD9, GRTP1, INF2, FUT1, PCSK1N, SBF1, SLC25A22, POP1, LIMK1, VPS9D1, URM1, BOP1, TCF25, GPRIN2, ROM1, TMED1, ECEL1, INE1,
BAZ1B, H1-2, TRMU, BRME1, TCIRG1, TRAF2, POU2F2, GAMT, PREB, AAAS, MLX, ACR, TSPAN1, PHLDA3, PHLDB1, PICK1, THOC5, HACL2, NPM3, ZNF444, IGFBP2, AURKB, GHSR, MISP, XRCC3,
POMT2, PRRX2, CCDC57, TP73, REX1BD, CXCL3, PLPPR3, PLK1, TGM2, POLE, NXPH3, XRCC6, SLC22A14, TMEM132A, CELA2B, KRT3, P3H3, SLA, GP1BB, ADM2, SLC52A2, TCOF1, ANP32B, TIMM22, SLC7A4,
DCTN1, ZNF324B, TTLL12, TACC3, JAG2, CLCN2, RPH3AL, KRT83, SIRT6, PES1, TAF15, DNPH1, ABCD1, CHPF2, ZC3H3, MATN4, CD1C, FUT2, RETSAT, FGFR3, PPIG, XRCC1, NELFB, NADK, USP39,
PRR34, LRCH4, RAB5IF, CLUH, TRABD, TGM3, FAM174C, POTEKP, GJB5, CABP2, AGER, PRPF31, H1-3, SAA3P, PMEPA1, PRSS21, CPSF1, CCNE1, RHOG, MRAS, CDC25A, POLR2E, HNRNPUL1, FUT3, EML2,
TFPT, OPLAH, CDH17, REG1A, CYP4F12, BCL2L1, GPR137, CRYBA4, AAR2, CASZ1, MAN1B1, DHX34

Decreased expression (167):
TMEM50A, AK5, SLC39A6, CDK7, RB1CC1, ITGA4, GPATCH2L, PPP2CA, MRPS30, PTER, RNF44, ALG13, HADHB, CASD1, LOC730101, HSPA9, DIS3, FZD4, TOX, FKTN, SNTB1, SLC38A2, SF3B1, NAA35, HSPA12A,
KLHL3, ARPP21, BTG1, RNF139, GNA14, NR2C1, CEP83, FANCL, ITGA1, ZNF195, MCCC2, MED17, OGT, ZNF529, SCAF8, PCDH17, DCHS1, ARMCX1, STC2, MSH3, AZGP1P1, DNAJC16, CXCL10, ZMYM5, MICU2,
RGN, TOGARAM1, DEPTOR, LRCH1, PAM, SLC25A46, PEX1, GNPAT, STAM, TSC22D2, DENND4A, CD164, TLR3, SKIC3, XPOT, AGTPBP1, ZNF345, ZNF12, STS, MAN1A1, YTHDF3, ATRX, PAIP1, TAF4B, SPRY1,
CLK4, PLXDC1, ZNF443, NRIP3, AMPD3, SLC17A1, TAF9, NSUN6, MYLIP, ZBTB1, RSRP1, CDKN2A, NFASC, IGBP1, DELE1, TRIM22, ANKRA2, RALGPS2, UBE2N, IL20RA, MINDY3, CYP39A1, LONP2, SLC9A7, TMOD2,
ADGRL2, EIF3E, GTF2B, SENP7, CNOT8, NIPBL, NAV2, FMR1, FAM110B, FMO5, RAPGEF4, GLA, TMEM135, SPIN1, NEK1, PANK3, TMED7, UNC93A, EPRS1, MAN2A1, GUCY1B1, PTEN, CLIP1, PSG3, PIP4K2A,
ADPRM, ENDOD1, RMND1, ELOVL5, ITPR1, SRPK1, JAKMIP2, TMEM120B, PGRMC1, GOLGA5, ZNF271P, PCLAF, MED21, RAPGEF5, CLIC4, TBC1D12, ACAD8, LDB2, CACNB2, CEP15, KRT38, PHACTR1, FEM1C, TRA2A, MREG,
FAM174B, GPR22, PANX1, NEDD4L, TCP10L, PLK2, CYP2J2, ATXN7, SETD6, SLC12A2, SCIN, RUFY3, FBXO28, FNBP1, PIKFYVE, P2RX7, TJP2
